Markers Of Midbrain Raphe Nuclei In Mesencephalon PMID22996553
Mus musculus, Enrichr library HDSigDB Mouse 2021

Study: PMID:22996553
Set type: gene signatures collected for Huntington's disease research
Resource: https://www.hdinhd.org/

Genes (168):
Gchfr, Zbbx, Il13ra2, Drc12, Hcrtr2, Lnx1, Dhrs2, Cfap47, Sema3d, Ncald, Cfap77, Rasl10a, Stx1a, Foxj1, Klhl41, Tdrd9, Capsl, Ak7, Agbl2, Cd36, Dnajc12, Reln, Camk2a, Zcchc12, Cited1,
Gabra2, Tox, Spag17, Nwd2, Lypd6, Cryz, Cryba2, Kit, Lrriq1, Cpne8, Tex26, Pdyn, Adra1b, Cdyl2, Armc3, Akap14, Aldh1a2, Htr5a, Cfap100, Qpct, Tmem132e, Lrrc74b, Pcdha6, Gcnt3, Pcdha8,
Penk, Hoatz, Kcnab1, Fam81a, Klf5, Cfap45, Nnat, Cfap53, Htr1d, Pcdha7, Cfap58, Mcub, Pcdhac2, Tmem87b, Zmynd10, Fxyd6, Col22a1, Cimap3, Htr1a, Hs6st3, Enc1, Scn3b, Fam81b, Gldc, Calb1,
Tmem190, Slitrk6, Prss23, Drc1, Cpne7, Vip, Tph1, Dynlrb2, Dydc2, Mrtfb, Ghrh, Rgs22, Pamr1, Krt19, Scg2, Rprml, Bub3, Gpr149, Gch1, Stoml3, Rassf6, Unc5d, Rgs8, Rftn1, Amigo2,
Cp, Sst, Tph2, Folr1, Lypd6b, Diras2, Tekt2, Ambn, Dach1, Rit2, Maob, Nptx2, Kcng1, Parpbp, Fev, Slc17a8, Cacna2d1, Baiap2, Npy2r, Crlf1, Stk32a, Rsph9, Nbl1, Fstl1, Gabrq,
Pwwp3b, Gpc3, Tgfbi, Ptprm, Tmem150c, Rgmb, Slc47a1, Plppr5, Cacng3, Dnah2, Slc6a4, Cacng6, Myo5b, Sox11, Rimbp2, Tmem200a, Mal2, Smyd3, Samd3, Cnga3, Cfap157, Sytl5, Gng2, Cpne4, Cbln4,
Pmch, Plxnc1, Fgd5, Cpne5, Ndnf, Marchf4, Gata3, Necab2, Cfap52, C4b, Epha5, Dpp10, Camk1g, Dnaaf1, Pcdha11, Hs3st2, Col5a2, Gabre
